Gene list: 28d TC
Species: Rattus norvegicus
Database: Enrichr library TG GATES 2020
Set type: genes differentially expressed in rat or human cells and tissues after a compound
Resource: https://toxico.nibiohn.go.jp/english/

Genes (71):
- Ebna1bp2 (EBNA1 binding protein 2)
- Fabp2 (fatty acid binding protein 2)
- Msmo1 (methylsterol monooxygenase 1)
- Slc27a5 (solute carrier family 27 member 5)
- Serpina6 (serpin family A member 6)
- Por (cytochrome p450 oxidoreductase)
- Cdc73 (cell division cycle 73)
- Pip4p2 (phosphatidylinositol-4,5-bisphosphate 4-phosphatase 2)
- Stk4 (serine/threonine kinase 4)
- Hmgcr (3-hydroxy-3-methylglutaryl-CoA reductase)
- Acsl3 (acyl-CoA synthetase long-chain family member 3)
- Cyp51 (cytochrome P450, family 51)
- Sri (sorcin)
- Dhcr7 (7-dehydrocholesterol reductase)
- Gpt2 (glutamic--pyruvic transaminase 2)
- Slc13a4 (solute carrier family 13 member 4)
- Ccdc77 (coiled-coil domain containing 77)
- Nrep (neuronal regeneration related protein)
- Lrtm2 (leucine rich repeat transmembrane protein 2)
- Tm7sf2 (transmembrane 7 superfamily member 2)
- Crem (cAMP responsive element modulator)
- Acss2 (acyl-CoA synthetase short-chain family member 2)
- Fads2 (fatty acid desaturase 2)
- Tead1 (TEA domain transcription factor 1)
- Fdps (farnesyl diphosphate synthase)
- Tor3a (torsin family 3, member A)
- Lox (lysyl oxidase)
- Hsd17b7 (hydroxysteroid (17-beta) dehydrogenase 7)
- Sc5d (sterol-C5-desaturase)
- Wwc1 (WW and C2 domain containing 1)
- Abcg8 (ATP binding cassette subfamily G member 8)
- Fdft1 (farnesyl diphosphate farnesyl transferase 1)
- Ppp1r14a (protein phosphatase 1, regulatory (inhibitor) subunit 14A)
- Acat2 (acetyl-CoA acetyltransferase 2)
- RGD1559600 (RGD1559600)
- Rab11fip5 (RAB11 family interacting protein 5)
- Igg-2a (gamma-2a immunoglobulin heavy chain)
- Akr7a3 (aldo-keto reductase family 7 member A3)
- Fgf1 (fibroblast growth factor 1)
- Clec2d2l2 (C-type lectin domain family 2 member D2 like 2)
- Aldh1b1 (aldehyde dehydrogenase 1 family, member B1)
- Cyp4a1 (cytochrome P450, family 4, subfamily a, polypeptide 1)
- Cidea (cell death-inducing DFFA-like effector a)
- Gstp3 (glutathione S-transferase pi 3)
- Idi1 (isopentenyl-diphosphate delta isomerase 1)
- Smurf2 (SMAD specific E3 ubiquitin protein ligase 2)
- Acy3 (aminoacylase 3)
- Acox2 (acyl-CoA oxidase 2)
- Mmd2 (monocyte to macrophage differentiation-associated 2)
- Slc25a10 (solute carrier family 25 member 10)
- Avpr1a (arginine vasopressin receptor 1A)
- Stac3 (SH3 and cysteine rich domain 3)
- Chd1l (chromodomain helicase DNA binding protein 1-like)
- Hspa4l (heat shock protein family A (Hsp70) member 4 like)
- Zeb2 (zinc finger E-box binding homeobox 2)
- Hmox1 (heme oxygenase 1)
- Cpt1a (carnitine palmitoyltransferase 1A)
- Scarb1 (scavenger receptor class B, member 1)
- Hmgcs1 (3-hydroxy-3-methylglutaryl-CoA synthase 1)
- Slco1a4 (solute carrier organic anion transporter family, member 1a4)
- St6galnac3 (ST6 N-acetylgalactosaminide alpha-2,6-sialyltransferase 3)
- Gpam (glycerol-3-phosphate acyltransferase, mitochondrial)
- Snrnp25 (small nuclear ribonucleoprotein U11/U12 subunit 25)
- Scap (SREBF chaperone)
- Lss (lanosterol synthase)
- Ca1 (carbonic anhydrase 1)
- Slc39a14 (solute carrier family 39 member 14)
- Bcl6b (BCL6B, transcription repressor)
- Ldlr (low density lipoprotein receptor)
- Sqle (squalene epoxidase)
- S1pr2 (sphingosine-1-phosphate receptor 2)
